Organism: Homo sapiens
Source: CM4AI KOLF21J CRISPRi Gene Perturbation Atlas, Harmonizome

Up-regulated genes (205):
AAMDC, PRR14, KCNN3, KCNA6, TBX18, SNN, SPACA5, PENK, TEX55, KRT3, OR5B2, LOC112694756, PTH, SOWAHB, P2RY6, DQX1, ZNF726, KNG1, SPDEF, CBLIF, CD80, DCST1, TOPAZ1, SLC11A1, HPR,
NOL3, GLT6D1, KIF4B, CRTAM, PTGER2, ACR, OR2A1, PDCD1, LRRC10B, GPR50, NRN1, RTP4, SLC5A9, OSTN, UCP3, ISCA1, UBL3, IL2RG, HCRTR2, TPRX1, THEM5, AQP12B, CCDC9B, TAS2R5, SFTPB,
NUCLEOLIN, CGB7, MIP, LRRC71, ATOH1, CYS1, HLA-DQB2, H1-2, CFAP95, PTP4A1, IGFBP1, ERVW-1, SLC10A5, ANXA1, XRN1, TUBB8, PANK3, SLC5A1, TTC34, NANOGNB, SRBD1, CLDN2, MISP, ARMCX5-GPRASP2, GPR149,
CCDC39, CLDN24, HES2, BTG4, CSTA, EPB42, C22orf15, RSL24D1, SPDYE9, TCN1, PADI6, ZC3H12D, VCX3A, UCN, FFAR4, CPA4, CCDC187, ADGRF5, OR52N4, AGPAT5, SBK3, OSBPL5, CYP2C8, MYO1A, TSPAN1,
EDDM3A, H2BW2, PLTP, PLET1, SMIM28, ATF7IP, CDKN2B, TMPRSS13, LY6L, CSAG2, CEACAM5, PABPN1L, PECAM1, PDILT, GATA6, GATA3, LRRC72, DTX4, CA6, UTS2, OTOP2, NDP, CIB4, SOHLH1, TADA1,
BEND6, QNG1, HIC1, SPAG6, CORO6, AKR1B15, FCER1A, DYNC1LI2, NLRP3, DDT, LVRN, CPA2, SDR16C5, GSC2, GIPC3, TMEM235, CCL3L3, ARHGEF7, NPL, PRG2, LRRC3C, RAET1E, GSTT4, PLEKHH3, OAZ1,
TRPV6, MMP13, NPIPA1, EIF5, DNAJC5B, APOL1, CA5A, SLC25A34, NAA25, VCX3B, P2RX2, EREG, FLT3LG, MSANTD1, MYOZ2, KCNK16, SETSIP, OOSP1, ATP13A4, SPINT3, BIN2, IL22RA2, CXCL2, TMPRSS4, OR4M2,
NYX, KLRF1, BMP5, MRLN, HP, ZNF596, IDH1, NOX1, FGF9, LOC122319696, ATP6V0D2, TAF7L, MAP3K6, ABCA6, KRT80, SLC4A1, OLIG2, OR13A1, CIDEA, FCN3, TNR, VMO1, OR10A6, MAJIN, STMND1,
WDR59, IRX1, LGI1, H4C2, ZBED4

Silenced gene: TGFBR3L
